Organism: Homo sapiens
Source: CM4AI KOLF21J CRISPRi Gene Perturbation Atlas, Harmonizome

Up-regulated genes (236):
ANKFN1, GPR83, DDX28, NBPF14, CCR6, ARHGAP40, PTTG2, PCDHA13, H2BC1, HAPLN2, UMOD, HTR5A, SSTR3, VENTX, CFAP47, CRYAA, DMBX1, TM7SF2, UCN, DIO1, TMEM126A, CACNG3, RPS6KA1, CEACAM20, ATAD3B,
GOLGA8H, ETNPPL, ITGA9, PRELP, VEGFD, LMO1, DLX3, SHBG, CLEC12A, ARHGDIB, MYZAP, CIMIP2A, LRRIQ4, POMC, CPB1, RTN4RL1, GAPDHS, IGFBP7, DMRT1, RGS4, PDZRN4, ASTN1, MMP14, NMUR1, SIRPB1,
TBPL2, DCAF12L2, SORCS3, CHRNA2, FEZ2, TAS2R13, FAM9B, GPR146, TBX3, OR2AT4, C9orf50, SLC6A2, CARNS1, GARIN4, GOLGA6L10, SNAI2, JADE1, CTRB1, GRIN3A, RAB20, RNASE11, PRKCZ, PTGER1, CAMK2B, PIGN,
SYTL3, CFAP99, RAB29, DNAJB4, VCX3B, RPS6KA3, MOBP, DNAAF1, EPN3, NEUROD2, MISP3, ASCL1, ALOX15B, BHLHE40, LCT, MYH7, REM1, ANGPTL3, AGMO, PCDHGB4, PARP15, DDX43, MUC22, ANKK1, OR52A5,
TUBB8, LOC124903233, ARSH, FAM177B, C18orf63, TENT5D, PARP3, RAB1B, CHRD, TUBB6, NOG, SCGB1A1, SERPINA11, HHEX, OR10A2, INSYN1, ITGAM, CYP4B1, MAGED4, ABCA9, SH2D7, ZAR1L, CYBB, ULBP1, IRF5,
ROBO4, TRIM38, TK1, NBPF11, ZDHHC12, NPTXR, GABRR1, GABRA4, CFAP65, MAGED4B, PADI6, SLC39A5, NDRG1, KMO, SETSIP, SEC31A, EIF2S1, FSD2, IGSF21, BPIFB4, PAX4, DUSP10, AKAP1, GPR149, KCND3,
MIER1, OPRM1, AFAP1L1, LIPJ, ACRBP, BSX, SH2D6, MS4A4E, RGS22, CLTRN, CTSE, ERVW-1, H1-6, NTRK1, ALLC, ANKRD53, ZSCAN5B, INCA1, CCN5, CCDC87, FGFBP1, FRMPD2, KRT14, MYL10, LOXHD1,
LOC122526780, TMEM89, SLC17A3, E2F7, KLHL33, KLHL18, TNFRSF14, TDO2, STAMBPL1, PLCZ1, LGSN, CDRT15L2, MFAP4, WFDC13, OR51M1, TBX19, CRYBB3, C22orf42, MARCOL, LRRC56, MLN, PTH2, EPO, ADGB, FYB1,
SPHK1, PNOC, BTK, LRRC46, SLC26A3, ALDH8A1, LGALSL, CSNK2A2IP, GPR62, PRG4, KLRF1, TMEM275, CYSRT1, FPR2, ZNF683, TNNI2, CAPN14, HMGCLL1, PCDHGA4, TTC24, TMPRSS7, S100Z, CD200R1, CFAP107, LRRC38,
HDAC6, SIGLEC7, TNNI1, HMX3, RAET1E, ZSCAN29, SNTN, CPO, CRX, ATF6, MT1A

Silenced gene: CBX4
